Lassa Fever Virus_8hr_24069471_GSE41300
Homo sapiens, Harmonizome dataset GEO Signatures of Differentially Expressed Genes for Viral Infections

Study: GSE41300
Link: http://www.ncbi.nlm.nih.gov/geo/query/acc.cgi?acc=GSE41300
Set type: virus perturbation
Association: gene-virus associations by differential expression of gene following viral infection
Measurement: gene expression by microarray

Increased expression (300):
SLC39A4, QRFPR, BPHL, KIAA1958, MAP2K7, LOC729683, SUOX, CHRNE, GNG8, KRTAP7-1, PTH2, GDF11, TMC5, USP49, PIGN, ZFYVE9, ASIC1, RALGPS1, AMACR, TMEM200A, MAB21L4, RAD9A, THOC6, LOC91450, DNAJB8,
PCGF3, TRMT10A, LINC02905, RAD51B, SMPD3, FCRL4, LINC02145, RNF152, LRRCC1, CCDC77, MATN4, PGAP4, CCNB2, PRO2964, APOBEC2, TMEM108, PPP1R12B, DNASE1, MLYCD, FBXO27, HELLS, SCAPER, SPTSSB, WDR76, SLC6A13,
MUC4, GEMIN8, MYO1A, CCKBR, LRRIQ1, CROCC, RBMY3AP, RAB36, G6PC2, FLJ32955, KCNK3, P2RX2, CPLX2, RASGRP4, F7, RAPGEF4-AS1, LOC284632, RET, LINC00427, OCLM, OPRM1, DLGAP2, GPR34, TEX11, MORN5,
TAF5LP1, SOX5P1, FABP3P2, TAFA5, A2M, IL12B, PLK4, UNK, RAB42, SCRG1, CYP3A43, MYO5B, DDR1-DT, XYLB, PANX2, FAAP24, LASP1NB, DAPK2, GFRA2, B3GALT2, CCDC39, LOC100506999, OCRL, P2RY2, STOML1,
TMEM161B-DT, CLIC6, GABRA5, SLC26A7, ASRGL1, UGT2A3, THRB, RAPSN, NRP2, ZNF283, EBF3, HOXA3, RPP40, RPL41, LOC100506804, KRT20, PMS2P2, DTNA, OLFM4, CDH24, CDC20B, HPN, C1orf74, POU3F1, ANP32A-IT1,
LOC729083, DDX25, ZAR1, LOC100132147, TMPRSS11B, SPINK6, MDS2, RNF32, SIX2, LOC100132077, ZNF703, RPAP1, ZDHHC14, LOC147791, GSTM4, S100A14, CLCNKB, TARS2, LINC00315, PIH1D2, SHCBP1, MIR924HG, PIK3R2, GLIPR1L1, NUDT13,
MYO15B, FMO5, BAALC, TDRD10, BICD1, TCTN1, CDH11, CATSPER2, FOXRED2, CDNF, SLC25A3P1, PTGFRN, HDAC10, KLK13, FLJ38379, ZNF70, PABPC1L, BCL2L15, LHX3, H3C6, SLC9C2, TCAIM, LARP7, C1QTNF3, ZNF512B,
PLCB4, LOC100131581, PAK6, SLC28A2, SPR, ITGB4, NEO1, MCM3AP-AS1, NIPAL1, SIRT5, CACTIN, DLX4, PCDHB16, RBMS2, LOC90784, ZNF480, SLC25A53, FGD6, LINC02716, GABRB2, GRIK1-AS2, ENAH, LOC100287497, CATSPERT, CCBE1,
CBX3P2, CPNE9, CECR2, BCL9, CRYGB, RAB3B, LRRC23, GPC6, FAM234A, CHD8, NUDT18, MYOT, B3GALT4, TTC5, MAGI3, LRRC69, AFG1L, APOH, DNAJC6, RAD50, HOXA11-AS, ZNF114, LRTOMT, TREX1, NBPF8,
GABRB1, C3orf85, FAM186A, ADAM12, OR2M4, BHLHE41, MTHFSD, CFAP157, LOC441666, KLHL22, IFNA7, ATXN7L2, LRCH3, LOC100506351, MUC1, MCF2, ZFP42, FAM111B, AFP, FOXC2, ZNF530, GALNT6, BYSL, PIWIL2, UCK1,
SPSB2, MPP3, SLC25A31, LOC283482, CACFD1, IRX3, DSC3, PKD2L2, NMNAT3, CFAP20DC, KNL1, DCAKD, ARHGAP42, PSG1, HSPB6, TLX2, TPT1, CDPF1, DNAJC21, LOC100505666, NT5DC4, ARHGAP33, MSS51, SLCO1B1, GSDMB,
ADAMTS19, PRO2214, ZNF479, POFUT3, PRDX2, LOC200609, TMEM132A, PDPN, PLS3, SNTB1, LOC100507403, ANKRD20A5P, MKS1, ZNF415, SLC25A27, ABCA9, DACT1, ZBTB3, KCTD15, TGM4, ZFTRAF1, EVC, FLNC, GALNT14, GARIN3

Decreased expression (300):
PPP1R27, MRM1, SIRT3, FAM222A, P2RY4, ZNF135, GYPB, LOC286009, LCA5L, PACSIN1, HOXA6, TSKU, TRIM62, ZNF625, TNFRSF6B, MIER2, RPS6KA4, SLC35G1, GABRA4, TREM2, B3GAT1-DT, PIGR, KRT74, MMEL1, LOC158402,
WDCP, SACK1D, WNT6, GPR6, ATP13A4, PPIP5K1, CHI3L2, SOX13, CSKMT, MIR3936HG, LEMD2, RASSF7, BAD, LOC646762, SLC4A4, NAA80, MYLK3, ISOC2, LINGO2, SCARA3, SYDE1, DRD5, CHID1, IQCE, RSPO3,
MYLK4, GJA1, SLC52A3, CHIA, LOC100130232, CTNNBIP1, PLAC8L1, MYCN, GTF2IRD2, CACNG6, FKBP7, SEC14L4, LOC100499221, IQCC, CYP2A7, ARMC6, MEX3D, FKBP6, MAP3K12, ZNF71, SCARB1, EPHA5, NCAM1, KLHDC8B, HOTTIP,
CHRM3-AS2, UGT1A6, BCL7A, LY6G5C, METAP1D, TSNAXIP1, RHOJ, NR1D1, KATNAL2, CDON, PLCE1, MGC39584, PARVA, CHST4, LOC390705, VGF, EPPK1, NRAP, CEP41, CELSR3, ZDHHC20, SNORA68, PCSK4, ADAM3A, LMCD1,
GLB1L2, TTC9, LOC100129884, NHLRC4, MICAL3, ANG, MAPDA, PRCD, DEFB127, SPRNP1, FLJ41757, ACTN3, LOC153910, LARGE1, MC4R, RHOXF1, LNP1, FAM3A, FAM217A, LOC730102, RWDD2A, KCNK17, PBLD, MYO15A, VANGL1,
MRC2, ZNF366, NEUROD2, CTH, LOC283045, ACOX3, LOC400794, CCL23, LAPTM4A, MOXD1, MS4A3, TBX3, VN1R4, DRC11, ARSA, ZNF197, HGF, CFAP92, GFPT2, SPRYD4, KCNMA1, GPM6A, MYOCD, LINC00525, ANOS1,
SYNPO, CENPF, LRRC15, ATP13A5, KNDC1, ZNF74, PGLYRP4, THBS2, LOC648691, LOC100507513, SSTR3, SLC25A2, FAM174C, CFAP184, SCNN1A, SIRPD, RTP1, SERPINB10, LOC100130268, SP6, GPR63, LINC02873, C9orf57, SMARCA1, TRAPPC9,
C1QTNF1, VPS37A, NEFH, BAHCC1, ZNF311, LRGUK, NXPE1, CD1B, KCNH7, C1orf159, NOX5, EXD2, S100Z, SEZ6L2, ZNF358, SCAMP5, PRL, PDE7B, PTP4A3, WFIKKN2, MMP25, TRIM61, PRRX1, SULT1B1, COL4A5,
DLEU1, MEDAG, C5orf63, DMRTA2, FABP7, CFAP418, RASSF6, TEX13B, RASSF8, MOS, SLC18A2, LOC100130987, GJB6, KRTAP1-5, BPIFA3, LOC100130357, ZSCAN1, RBFOX1, PABPC1L2B, OR7D2, LEKR1, SAMD13, LOC100507351, F2RL2, CDKL2,
LOC729658, MRO, LOC100289058, ERCC6L2-AS1, ZBTB46, NME9, ADGRV1, TECTA, TENM2, BDNF, AIPL1, LGALS4, ADAMTSL3, GREM2, CFHR2, LOC100130219, PDE6H, TMEM25, PAQR5, LOC158863, DSP, SEC14L5, SLCO4C1, ZNF596, FLJ16734,
ADRA1A, SLC10A1, IQGAP3, C21orf58, LY6H, ATP6V1G3, LOC286149, DOK5, CADPS2, HCG11, SBSPON, MAP3K6, POC1A, LRRC37A, LINC00244, KCNA1, ASB9, TMEM221, CALCB, COPG2IT1, PCSK9, LOC388456, VEPH1, HTR1E, NR0B1,
DYNLT2, KIF6, DBP, FBN2, TEX14, DSG3, LMO7, GPX5, AGTR1, LINC00326, HCRTR2, PARD3B, ELSPBP1, HAL, PLAAT5, ELF3, POFUT1, BRICD5, NEK11, CYP8B1, CLCA2, NMUR2, VSX1, LINC00165, CADM4
